Perturbed factor: Srf (DataSet_11_148)
Species: Mus musculus
Database: KnockTF
Method: differential expression after knockdown or knockout of a transcription factor or cofactor; direction is not given

Most changed genes, in the source's order (500):
Ifit1 Stmn2 Pon1 Mpeg1 Serpina3n Prg4 Npy Serpina3g Cdh19 Plbd1 Th Fabp7 Cd24a Htr3a Rtn1 Aldh1a1 Nefl Srpx Casq1 Gbp6 Oasl2 Vat1l Cd52 Syt4 Mal
Ifit3 Psmb9 Dbh Gbp8 Usp18 Gap43 Ccl11 Mpz Wif1 AW112010 Basp1 Igtp Tyrobp Tubb3 Nefm Avil Slc18a2 Cd74 Pcsk1n Myl7 Cox7a1 Mbp H2-Ab1 H2-Aa Ccl8
Chgb H2-Eb1 Shisa3 Cadps Kcna1 Plac8 Ccl5 Hsd11b1 Ifi47 Aspa Scn7a Fxyd6 Apod Plekhb1 Plp1 Scg2 C2 Ctss C1qc Gbp3 Cxcr4 Ucp1 Cadm4 Dner C3
C1qa Agmo Apoe Cox8b Hpcal4 Sostdc1 Gatm Penk Spp1 Dpep1 Adtrp Rnf125 Retn Cd274 Ankrd1 Igfbp3 Ntrk1 Irgm2 Gimap4 Pla2g7 Rbp7 Slc6a2 Serpina1b Card10 Emcn
Xdh Sgpp2 Bdh1 G0s2 Ppbp Iigp1 Pirt Ido1 Cadm1 Cyp2e1 Adh1 Icam1 Sult5a1 Gch1 Tubb2b Iigp1c Ly6e Bex2 Arhgdig Inmt Fmo1 Acp5 Sncg Syt9 Nkx3-1
Emilin2 Clec4a3 Scg5 Lrp11 Bex1 Stmn3 C1qtnf9 Myrip Htr3b Slc6a15 Saa3 Cidec Abca8a Nnat Gpihbp1 Scg3 Lum Egflam Steap4 Pnpla3 Ms4a4d Psmb10 Il33 Cfb Resp18
Rab3b Ache Trim30a Ret Serpinf1 Itgb2 Fgd5 Zcchc18 Gdpd3 Sema3a Mndal Ngfr Gpr37l1 Celf4 Lgals9 Casp1 Ifi27l2a Smim48 Mmp3 Rasd1 Gpx3 Cd14 Svep1 Ces1f Syn1
Astn1 Gfpt2 Sox18 Slpi Gpm6b Pcbd1 Mia Plin5 Slc43a3 Otop1 Ca4 Lpl Isl1 Ptgs1 Olfml3 Clec3b Cd34 Snap25 Nlrc5 Srgn Prkar1b Zcchc12 Nat8l Cxcl9 Gng3
Sult4a1 Ncmap Lcp1 Afap1l2 Bmx Sorcs2 Fcer1g Crmp1 Tmem176a Rsad2 Ramp2 Ablim3 Hopx Hspa12b Tmem176b Pparg Mybpc2 Fam89a Gpr176 Fosb Amy1 Fez1 Apoc1 Lyz2 Hspa1l
Golm1 Nrsn1 Hal Tek Krt18 Ly6a Ubd Arhgef15 Gbp7 Igfbp6 Gng2 Gda Ccl6 Cyp4b1 Icam2 Gata2 Rgs10 Acsm3 Elavl2 Gbp2 Slfn2 Aknad1 Igfbp2 Gprc5b Mgl2
Il2rg Man1a Ptprr Adipoq Sned1 Tmem130 Selp Nos3 Igf1 Clec10a Ppp1r1a Sema3g Rab6b Adig Ces1d Ccl9 Fcgr3 Popdc1 Abcb1a Prkar2b Ccl12 Nrg4 Rbm45 Slc27a2 S1pr1
Syn2 Sost She Itih5 Ms4a6b Itih3 Cnp Elavl4 Kcnj15 Lrtm2 Ctla2b Snca L1cam Hs3st1 Meox2 Oas1a Eppk1 Cmbl Syngr3 Coro1a Amph Tmem119 Cplx1 Hhex Cpxm1
Smoc2 Ebf2 H2-T24 Gdf10 Gimap1 Bicc1 Dusp4 Tnnt1 D130043K22Rik Nefh Orm1 Cfd Tril D430019H16Rik Aatk Grem2 Cmya5 Slc36a2 Cytl1 Cp Irf7 Tmem88 Dpt Hhip Tmem179
Fam13a Dll1 Pf4 Bmp6 C1qb Cd36 Phlda1 Mcf2l Cmip Itpr3 Ly86 Syt1 Cxcl10 Cd163 Itgb4 Irf6 Ifih1 Celf6 Fst Sybu Abcc4 Higd1b Tgfbi Cckar Kcnmb4
Dusp26 Gal Tmem204 Cygb Chst1 Entpd3 Cadps2 Paqr9 Ptprz1 Kcnn4 Shank3 Ptpre Adh7 Alb Klf2 Dsp Cplx2 Tspan13 Doc2b Agtr1a Unc45b Cd55 Calml4 Rasip1 Negr1
Kdr Sh3rf2 Sema3c Lst1 Chst15 Ucp2 Cd300lg Sox17 Ereg Vit Ecscr Il15 Phox2a Ctla2a Iqgap2 Fam107a Cyp2j9 Nmnat2 Mrc1 Bace2 Anpep Lmo2 Palmd Lgi4 Slc7a14
H2-Q5 Xaf1 Lpar1 Vwf Cdc42ep2 Itga5 Fcgr2b Acot1 Itm2a Klhl41 Csf2rb2 Mmrn2 Capn3 Snhg11 Myoz2 Mest Zfp217 Marcks Immp2l Mapt Efemp1 4930520O04Rik Fbln1 Chchd10 Elovl6
Ly75 Optc Ifi44 2310015D24Rik Clec1a Cldn5 Smagp Nrn1 Lgals3bp Csf1r Clic5 Ddc Tie1 Cxcl16 Stap2 Ptprn Clstn3 Sult1a1 Reep6 Fhod3 Cmtm5 Spock2 Lbp Ctnna2 Slc35d3
Fam163a Fstl5 Fkbp1b Afap1l1 Klk10 AI467606 Nrp1 Cpne8 Slc22a23 H2-Q10 Cd1d1 Tagln3 Cybb Fmod Ptprc Lrrn3 Ptprb Procr Sfrp5 Gkn3 Gchfr Chrna3 Lep Thy1 Mfng
Mt3 Adrb3 Nsg2 Dync1i1 Mme Gpsm2 Chrnb4 Agpat2 Sync Atp6v1g2 Clec7a Oas2 Apoc3 Ephx2 Ppp1r36 Avpr1a Ina Nrip3 Tenm4 Rgcc S100b Erc2 Aspg Thsd7a Klhl6
